Gene set: Hexachloro-13-Butadiene-50 mg/kg in Corn Oil-Rat-Kidney-3d
Species: Rattus norvegicus
Database: Enrichr library DrugMatrix
Set type: genes differentially expressed in rat or human cells and tissues after a compound
Resource: https://ntp.niehs.nih.gov/drugmatrix/

Up-regulated or higher (301):
Aadat Abcc2 Abcc4 Acaa1b Acaa2 Acadl Acads Acadvl Acsf3 Acsl4 Adi1 Akr1b15 Akr7a3 Aldh3a2 Amfr Ankrd13c Anxa1 Aqp4 Arf4 Arhgap27 Arl6ip5 Arl8b Atp5f1c Atp6v1h B3GNT1
Bach1 Bpnt1 Bsg Btf3 Bzw1 C1qbp C7h8orf82 Ca3 Canx Ccng1 Cdc50a Cdv3l1 Cib1 Cidea Cldn7 Clta Cltc Cnot2 Cnot8 Col4a1 Cox18 Cpt1a Creg1 Cryab Cstb
Ctsh Ctsl Cyp4b1 Ddit4l Ddx21 Decr1 Dnaja2 Dnajc8 Dohh Dpp7 Eef1b2 Egf Eif2s1 Eif2s2 Eif3g Eif4a1 Eif5 Emc3 Epcam Ephx1 Eps8 Etf1 Ewsr1 Ezr Fabp4
Fam120a Farsb Fbl Fibp Fkbp5 Fxyd2 G3bp2 G6pd Gbe1 Gclm Gdf15 Gldc Glyatl2 Gnpnat1 Gnptg Gpx2 Gpx3 Gsr Gsta2 Gstm1 Gsta3 Gstp1 Haus8 Havcr1 Hmgb1 Hmgn1
Hmox1 Hnrnpa1 Hnrnpk Hprt1 Hspa5 Hypk Immt Ints14 Itgb1 Itm2c Kcna2 Kdelr1 Kifap3 Kmo Kmt2b Kti12 Lage3 Lamtor2 Laptm4b Ldhal1 LOC120101643 LOC120102456 Manf Mapk6 Mdh2
Me1 Mettl3 Mfn2 Mgp Mif Minpp1 Mrpl16 Mrpl17 Mrpl32 Mrpl43 Mrpl46 Mrps35 Mrps5 Mrps7 Myh9 Nat8f3 Ndufa5 Ndufb11 Ndufs6 Nek9 Nifk Nipsnap3a Nit1 Nme2 Nnt
Npm1 Nqo1 Nr0b2 Nsun2 Nudt4 Ola1 Ovca2 Pabir1 Pck1 Pecr Perp Pgrmc1 Pmpca Pnpla2 Popdc2 Ppa1 Ppp2cb Prdx1 Prkci Psma1 Psma4 Psma5 Psma6 Psmb3 Psmb4
Psmc1 Psmc2 Psmc4 Psmd12 Psmd4 Psmd6 Ptgr1 Pts Pum3 Purb Pxmp4 Rab2b Rab5if Rab6a Rack1 Rad23b Ran Rarres2 Rbbp7 Reep6 Rexo2 Rfwd3 RGD1563521 RGD1564906 Rhoa
Rnasek Rnf10 Rnf128 Rnf5 Rpl10 Rpl10a Rpl29 Rpl32 Rpl35a Rps10 Rps11 Rps15 Rps17 Rps19 Rps20 Rps3a Rps5 Rps6 Rps7-ps20 Rps8 Rpsa Rrp7a Rsl1d1 Rtl8a S100a16
Sars1 Sccpdh Secisbp2l Selenoh Selenow Septin4 Sert1 Shmt2 Slc19a1 Slc22a12 Slc22a18 Slc40a1 Slc48a1 Smad5 Smpd1 Snrpel1 Snw1 Snx5 Sod2 Sox18 Spp1 Spsb1 Srxn1 Ssr2 Ssr3
Sult1a1 Swi5 Taldo1 Tceal8 Tcp1 Tes Tm9sf1 Tmed10 Tmed2 Tmed9 Tmem205 Tmem252 Tnfrsf12a Tomm20 Tpt1 Tsc22d3 Ttc1 Tuba1b Tubb4b Txn1 Txndc12 Ube2b Ube2z Ucp1 Ugdh
Ugp2 UGT1A6 Ugt2b15 Ugt2b7 Umod Uqcc2 Uqcrc2 Uqcrh Urod Use1 Usp14 Vps29 Vps51 Wbp2 Wdr1 Wdr12 Xylb Yars1 Ybx3 Ywhae Ywhag Zc3h15-ps3 Zfc3h1 Zmat2 Zwint

Down-regulated or lower (299):
Abhd14a, Abhd14b, Abhd17c, Acad8, Acsm2, Acss2, Acta2, Acy1, Adipor2, Adprs, Agxt2, Ahcy, Aifm1, Akr1a1, Anpep, Apcs, Apoe, Apoo, Aspa, Aspg, Atf3, Atp1b1, Atp5f1a, Atp5f1d, Atp5mc1,
Atp5mc2, Atp5mc3, Atp5pb, Atp5po, Atp6ap2, Atp6v0e2, Atp6v1a, Banf1, Bckdhb, Bend5, Bkgd, Bmal1, Bnip3l, Bri3, Btg2, C13h1orf115, C18h18orf32, C20h6orf136, Calm3, Calml4, Camk2n1, Cbs, Ccl2, Ccnl1, Cd63,
Cd74, Cdc42, Cdo1, Ces1c, Chd4, Ciao2a, Ciapin1, Cisd1, Clk2, Clp1, Cltrn, Cmbl, Cndp1, Comt, Cops9, Cotl1, Cox5a, Cox7a2l, Cox7b, Crtap, Crym, Cryz, Csad, Ctdsp1, Cth,
Cx3cl1, Cxcl12, Cxxc5, Cycs, Cyp2e1, Dao, Dcxr, Ddx6, Defb1, Dek, Depp1, Dio1, Dlc1, Dmgdh, Dpp4, Dpys, Dram2, Dus1l, Dusp7, Eci3, Ehd1, Ephx2, Erlin1, Esd, Espn,
Fahd1, Fahd2a, Fam98b, Fat1, Fbln5, Fh, Flna, Fmc1, Fmo1, Fmo3, Fn3k, Fos, Ftcd, Fth1, Fuom, Furin, G0s2, G6pc1, Galnt11, Gamt, Gatm, Gclc, Gem, Glb1, Glod5,
Glul, Gng13, Gpn1, Gprc5c, Grhpr, Gstt3, Gucy1b2, H1f0, Haao, Hacl1, Hao2, Hbs1l, Herpud1, Hexa, Hnmt, Hnrnpm, Hsbp1, Hsd11b2, Hspe1, Iah1, Ier2, Igfbp5, Igsf11, Ing4, Inmt,
Irf2bpl, Jun, Junb, Kgd4, Khk, Kiaa1191, Kifc1, Krt7, Lactb2, Lamtor4, Ldhb, LOC100910973, LOC103690178, LOC302085, LOC690109, Lrp2, Lrpap1, Maf, Maf1, Manba, Map3k12, Marcks, Mccc1, Mcee, Mesd,
Mpc1, Mpnd, Mrfap1, Mrpl14, Mrpl15, Mrpl28, Mrpl52, Mrpl53, Mrps25, Ndel1, Ndrg1, Ndufb5, Ndufb8, Nedd8, Niban2, Nid2, Nit2, Nlgn2, Nme3, Nr1h4, Nrep, Nudt16l1, Nudt18, Odc1, Osgin1,
P4hb, Pacc1, Pah, Papss1, Park7, Pbld1, Pccb, Pde6d, Pdia3, Pdzk1ip1, Pfdn5, Pgam1, Pgk1, Phb2, Phpt1, Pitrm1, Pkig, Plac8, Plat, Pllp, Plpp3, Pnrc1, Ppp1cc, Ppp1r1a, Prlr,
Prph, Prss8, Psat1, Psph, Ptprj, Pttg1ip, Pyroxd2, Rab17, Rab29, Raly, Ranbp1, Rap1gap, Retsat, RGD1565889, Rida, Rpl12, RT1-Da, Samm50, Sat2, Sdhb, Sdhd, Selenof, Selenop, Sesn1, Sfrp2,
Sft2d1, Skap2, Slc16a1, Slc22a2, Slc25a25, Slc25a3, Slc25a30, Slc39a8, Slc3a1, Slc6a18, Slc7a12, Slco1a1, Smagp, Snx2, Sod1, Sostdc1, Sparc, Spp2, Sptbn1, St3gal6, Sumo3, Sypl1, Taf13, Tbca, Tcea3,
Tff3, Tgm2, Thnsl2, Tmem134, Tmem14c, Tmem183a, Tmem51, Tmlhe, Tns1, Tpcn1, Tpp1, Tram1, Trim35, Tst, Txnip, Tyrobp, Uap1l1, Uba2, Vdac3, Vps25, Wfdc2, Zfp36, Zfp36l1, Zfp36l2
